Set: NLK knockdown 96h HA1E
Species: Homo sapiens
Database: Enrichr library L1000 Kinase and GPCR Perturbations
Set type: genes differentially expressed after knockdown, knockout, mutation or overexpression of the named gene
Resource: https://clue.io/

Up-regulated or higher (300):
ABHD8, ADARB2, ADGRB1, ADGRE3, ADGRG3, ADORA1, ADRA1A, AGL, AKAP6, ALDOAP2, AMBN, ANKS1B, ANTXR1, APC2, APOE, AQR, ARAF, ATF6B, ATF7, ATF7IP, ATXN2L, BAG6, BAZ2A, BEST1, BLTP1,
BMP10, BRD8, BTN2A3P, CABIN1, CACNG1, CALCOCO1, CARD14, CARS1, CASS4, CCDC57, CCDC70, CCL24, CCN1, CCN2, CCPG1, CCR3, CD209, CD2BP2, CDK16, CDK5RAP2, CDX1, CENPO, CEP41, CFAP44, CFTR,
CGGBP1, CHRNA4, CIRSR, CKAP4, CMKLR2, CNGB3, CNOT3, CNOT6, CRH, CRYBB2P1, CSDC2, CSF2RA, CXCL2, DEFA6, DHX34, DLGAP1, DMWD, DNAAF1, DNAJC16, DOCK10, DRC3, DRP2, DYRK1B, ECSIT, EDC3,
ELAVL2, ELP3, ERBB3, ETV3, EXOC7, EXTL3, FAM120C, FBXW4P1, FBXW7, FGD1, FGF16, FGF8, FLJ11710, FLJ21369, FOXL1, FOXO4, FPR1, FRMD4A, FUZ, FYN, GBX1, GDAP2, GPR135, GRM8, GTPBP1,
HDLBP, HIC1, HMGN5, HMX1, HNF4G, HSPA1L, HTR7P1, HYDIN, IBSP, ID2B, IFRD1, IFT122, IRGC, IRX4, IVD, IZUMO4, KATNBL1, KATNIP, KCNA6, KCNH4, KCNQ4, KDM4A, KEAP1, KIF3A, KIR3DX1,
KLHL28, LCMT2, LILRB3, LILRP2, LIN37, LOC100131510, LOC100507164, LOC284244, LOC57399, LPAL2, LPCAT4, LUC7L2, LZTS1, MAP1A, MAP2K5, MAP2K6, MAP3K10, MAST2, MBL1P, MC1R, MCPH1, MCRS1, MEGF8, MFAP3L, MLL4,
MMP1, MON2, MTMR10, MTNR1A, MUC4, MUSK, MYL10, NBR2, NCOR1, NEUROD4, NKX2-5, NPFF, NUDT13, NUMA1, NUMB, NUP107, OSBPL7, PAK1, PCDHGA1, PCDHGA9, PCDHGB6, PCSK7, PDCD1, PDCL, PDE11A,
PDE7B, PGS1, PIGB, PIK3C2A, PIK3C3, PIK3R5, PKN2, PLEKHA2, PNN, PNPLA2, POP1, POU6F1, PQBP1, PRDM8, PRPF31, PRRC2A, PTPN12, PXN, RAB3D, RAB40AL, RABEP2, RAPSN, RASA3, RAX, RBM10,
RBM5, RETREG2, RFXAP, RGR, RHO, RNASEL, RNF25, RNF40, ROS1, RPGRIP1, RTF1, RUNX2, S1PR4, SAA3P, SART3, SCN10A, SEC24D, SEMA4G, SERINC3, SF3B1, SFTPA2, SGK2, SH3TC2, SHH, SIRT2,
SLA, SLC24A1, SLC25A10, SLC26A1, SLC35A3, SLC4A5, SLC6A2, SLITRK5, SMIM8, SNRNP200, SOX21, SPACA9, SPATA31C2, SPATA6L, SPIN1, SPP1, SRGAP3, SRSF11, SSTR4, SSX5, STAB2, STK11, SUPT5H, SYN3, SYNJ1,
TACR2, TAF7L, TAOK2, TBC1D1, TBCD, TBKBP1, TBX10, TBX6, TCL6, TDRD1, TEX15, TEX261, TEX41, TFPT, THAP4, TLR6, TM9SF4, TMF1, TMUB2, TNFRSF10C, TNKS, TOR1A, TP53BP1, TP73, TRIM3,
TRO, TRPM8, TSPY1, TTLL4, TUBGCP4, UBR2, UBXN2B, VPS39, VWA8, WDR44, YIPF3, ZBTB7B, ZFP64, ZKSCAN4, ZNF132, ZNF197, ZNF222, ZNF224, ZNF227, ZNF282, ZNF335, ZNF493, ZNF529, ZNF614, ZZEF1

Down-regulated or lower (300):
ACOT11 ADAM20 ADAMTS20 ADAMTSL2 ADAMTSL4 AIMP1 AIRE APBA3 ARHGEF38 ARK2N ASMT ATP4A ATP6V0A2 B4GALNT1 BCL2L10 BMP3 BNIP1 BOK BRD7P3 BTG4 BUB1 CACNA1B CACNA1I CADM4 CADPS
CAMSAP1 CCDC28B CCDC82 CCDC86 CCT8 CDC25C CDC73 CELSR3 CEP170B CHRD CHRM4 CHRNA10 CLPX COL19A1 CPLX2 CRYBG2 CRYGA CSF2 CUL4A CYP2A7P1 DCLK2 DDX47 DENND6B DIAPH2-AS1 DIAPH3
DNAH2 DNM2 DOC2B DRICH1 DSCR4 EBAG9 EML2 ENTPD2 EPB41L1 EXD3 EXOC6B EXOSC2 EYA3 FAM182B FANCA FER1L4 FGF18 FGF22 FGF6 FOXN2 FSTL4 G6PC2 GABRR2 GATA2 GCGR
GHSR GJB5 GLRX3 GNAT1 GPATCH4 GPR45 GRIN2B GRIN2C GRM4 GRM6 GRTP1 GSK3A GSN-AS1 GUCA1B GYPB H2AC15 H2BC13 H2BC14 H2BC3 H4C1 H4C2 H4C4 H6PD HABP4 HDAC6
HLCS HTR1D HTR7 HUNK IDI2-AS1 IDUA IFNA6 INCENP INF2 ING2 INSRR JAK3 JMJD6 KCNA2 KCNC2 KCNH1 KCNH2 KCNJ14 KCNK13 KIF25 KREMEN2 KRT3 KRT32 KRT33B KRT35
KRT85 KSR1 L2HGDH LARGE1 LIMS3 LINC00312 LINC01587 LINC02249 LMAN1L LMX1B LOC100130331 LOC100131532 LOC440792 LOC79999 LPCAT3 LTBP4 MAPK11 MAPK4 MAPK8 MCM6 MEGF6 MPPED1 MSI1 MTCL2 MYCNOS
MYO7A MYT1 NCAPH2 NDUFAF5 NDUFS4 NENF NHERF4 NHLH1 NIN NKX6-1 NOL11 NOS2 NOX3 NPAP1 NPHP4 NPY5R NRL NSL1 NYX OCLM ONECUT1 OR10H2 OR12D3 OR1F1 OR1F2P
OR1G1 OR2J3 OR2S2 OR3A3 OR7A10 OR7A17 OR7C1 OR7E24 PAOX PAPPA2 PARD6B PCDHA3 PCDHA5 PDX1 PFKFB2 POFUT2 POLR3G POU3F1 PPEF2 PPP4R2 PPP4R4 PRAMEF12 PRKCG PRKN PRO2012
PSG1 PSPN PTGER1 PTPRJ PVT1 QPCTL QRICH1 RARB RASAL2 RBL1 RBP3 RCAN3 RECQL5 RGS12 RGS7 RHAG RHD RHOT1 RNF185 RPL23A RPL7A RPL9 RPS14 RPS27 RPS29
RPS3A RRH RRP15 RRP1B RXFP3 SCN5A SDK2 SENP3 SHPK SLC12A3 SLC15A1 SLC16A8 SLC23A2 SLC25A30 SLC39A9 SLC5A4 SLC66A3 SLC6A5 SLC6A7 SMIM2 SNHG20 SOX30 SPACA1 SSTR1 SSTR2
SSTR5 STEEP1 SUZ12 TAAR2 TACR1 TAF5L TAS2R13 TAS2R8 TBX4 TBXA2R TFDP1 TMEM238L TMPRSS15 TMPRSS5 TNK1 TOP3A TPSD1 TPT1P8 TRAF2 TRAIP TRAPPC9 TRMO TRMT61A TRMT9B TRPV5
TSC22D2 TUBGCP3 TYMS ULK2 URB2 USP29 USP32 UTP25 VAPB VDAC3 VPS28 VPS33A WNT8B WRNIP1 WSCD2 XIAP XYLB ZBTB7A ZFTRAF1 ZIC4 ZMYM1 ZMYM6 ZNF205-AS1 ZNF280A ZNF460
